TOP2B Inhibtion of Topo2b with topoisomerase poison camptothecin human GSE1417 sample 368
Homo sapiens, Enrichr library Gene Perturbations from GEO

Study: GSE1417
Set type: genes differentially expressed after knockdown, knockout, mutation or overexpression of the named gene
Resource: http://www.ncbi.nlm.nih.gov/geo/

Up-regulated or higher (258):
ADO, ADRM1, AKR1B1, AMIGO2, ANXA1, ARL6IP1, ARMCX6, ARPC5L, ASNSD1, ATF3, ATG101, ATP5F1E, ATP5MF, ATP5PD, ATP6V0C, B2M, BAG5, BAMBI, BEX3, BLCAP, BLOC1S5, BRD2, BTG1, C11orf68, C1orf216,
C5orf15, C8orf33, CAMLG, CCDC51, CCDC86, CCN2, CCT5, CDKN1A, CEBPB, CFAP20, CHCHD2, CKS1B, CLP1, COX5B, COX6A1, COX6B1, COX6C, COX7A2, COX7B, COX7C, COX8A, COXFA4, CUTA, CYCS, DBI,
DKK1, DUSP14, DYNLL1, EIF1, EIF1B, EIF3I, EIF4A3, ENC1, EPHA2, FAM53C, FAU, FEN1, FSTL1, GADD45A, GPX1, GSTM3, GSTP1, GTF3A, H2AC19, H2AZ1, H2BC12, H2BC21, H3-3B, HBEGF, HERPUD1,
HEXIM1, HINT1, HLA-A, HLA-B, HLA-C, HLA-G, HSBP1, HSD17B10, HSP90AA1, IER2, IER3, IER5, IFITM3, IGFBP3, IMP3, IMPDH2, IP6K2, ISCU, ISG15, KLF10, KLF4, LGALS1, LGALS3, LRRC47, MAD2L1BP,
MAGEA3, MAGEA6, MANF, MAP1LC3B, MARCKSL1, MCL1, MEPCE, MEST, MIEF1, MIF, MIR22HG, MRFAP1L1, MRPL33, MRPS17, MT1HL1, MT1X, NAT1, NDUFA1, NDUFA13, NDUFA6, NDUFB11, NDUFC2, NFKBIA, NGRN, NHP2,
NME1-NME2, NOP10, NSUN5, NSUN5P2, NXF1, NXT1, OAZ1, PARK7, PEA15, PELO, PGAM1, PGRMC1, PHB1, PHB2, PHLDA2, PLK2, PMAIP1, PNMA1, POLE3, POLR2G, POP7, PPIF, PPT1, PRDX4, PSMB3,
PSMB4, PSMB6, QARS, RBM22, RBM4, RGS2, RHOA, RHOB, RIOX1, RNF113A, RPL10, RPL11, RPL12, RPL15, RPL18, RPL19, RPL23, RPL24, RPL26, RPL28, RPL29, RPL30, RPL34, RPL35, RPL36,
RPL36A, RPL36AL, RPL8, RPL9, RPLP0P6, RPLP1, RPS11, RPS13, RPS15A, RPS16, RPS20, RPS23, RPS24, RPS25, RPS26, RPS27, RPS27L, RPS29, RPS5, RPS7, RPS8, RPS9, RPSA, RRAGA, RRS1,
RSRP1, S100A10, S100A11, SAT1, SCAMP3, SCAND1, SCO2, SDC4, SDCBP, SF3B5, SFN, SHC1, SHMT2, SLC30A1, SLC61A1, SLPI, SMG8, SNRPD2, SOD1, SOWAHC, SRP14, SSR4, TAF7, TAGLN2, TAX1BP3,
TBCC, THAP10, TIMP1, TMA7, TMEM158, TMEM222, TMSB10, TMSB4X, TOMM7, TPBG, TRIAP1, TRIM28, TSC22D1, TSPYL2, TUBA4A, TUBB3, TUBB4B, UBA1, UBA52, UBE2Q1, UQCR10, UQCR11, UQCRB, UQCRFS1, UQCRH,
UQCRQ, UTP3, WDR83OS, YBX1, YIF1A, YTHDF1, ZNF263, ZNF593

Down-regulated or lower (342):
MRPS35 CSRP1 TARDBP ACKR3 TNFRSF12A CNOT1 VCL PLK1 ACTN1 RAC1 TXNL1 GTF2IRD1 SEMA3C GOLPH3 AGPS PACSIN2 PSMD6 DENND5A TPX2 ICE1 CD55 WDR26 CALM2 PDGFC PODXL
MTCH2 ATP1B1 ARHGDIA TOMM20 COQ9 SERBP1 HDAC2 PTDSS1 MRPL15 KIF5B PTPRK ADSL CDC20 RAP1B PFKP LMNB1 DRG1 SUMO2 SRSF2 MPRIP MCM6 XRCC5 SNX7 MORF4L2 DTL
SPCS2P4 ALDOA RTRAF PSMG1 NFE2L2 ZNF706 SEPTIN9 SHLD2 TRIM16 IPO7 GTF2IP1 FLNB SNRPD1 PABPC1 SRSF3 PLS3 AKR1C2 TYMS ATP2A2 SDHA HSPA1B RDX LSM8 INTS13 RAI14
TRIM37 COBL TMEM223 AARS1 RBM39 ABL1 CCNB1 SRSF1 SLC39A14 RAF1 SERPINB5 HNRNPM VIM RAB31 SGK1 CBX3 PTP4A1 RARS1 CRTC3 TKT PRC1 GALNT1 IARS1 SLC38A2 UBAP2
NPR3 MRPL3 HNRNPA1P10 MGLL NBPF10 KDM1A SLC7A5 AKR1C1 NUP85 ID3 PSMD14 ACTG1 YWHAZ BAG1 PPP3CA MRPS27 ENAH PDCD10 NUSAP1 SRI HPCAL1 CAPRIN1 PALLD SEC11A ADGRG1
PTBP1 NPM1 TPM1 HSPA1A KPNB1 ETF1 COA3 LDHB HEG1 ARHGAP17 MMADHC FBN1 SLC7A11 TJP1 NDUFV2 MSL1 ATIC CORO1C DROSHA PFN2 ASPM PTMAP5 WDR12 RHOBTB3 PTP4A2
POLR1D VCP NR3C1 UBE2S TOP2A HIF1A KCMF1 PPIA SDHAP1 CLTC TUBB MARCHF6 YARS1 TBCA BASP1 CBFB UBE2C PSMG2 DNAJA3 NAV2 DGKD PFN1 U2AF1 PSMC6 TXNRD1
PDE2A DDX5 EIF4A2 MYH9 HNRNPAB EMG1 MELK RBMS1 PUS7 PPME1 H4C3 TRA2B PDHB NHERF1 MTDH ADNP OLA1 SMC4 MRPL18 CTPS1 DNAJA1 HNRNPR GPRC5A PCBP1 MFF
RBMX ZNF207 GTF3C1 CTNNB1 PDCD6IP BUB3 NOP53 CCT2 HSPA9 KYNU HSPA8 MAPK6 TFG TRIP13 SFPQ C6orf62 GDI2 ID1 NAA50 GARS1 EIF3E ABCC1 STK24 PSMA1 TNS3
KRT17 TPM4 SLC25A6 EZR TNFRSF1A PSMA5 ETS2 SNRNP40 LARP1 PUM3 STAG2 EXOSC9 ARL8B UBC TRIP12 GCLM MAP2K1 ACTN4 RRM2 MRPL12 ACTB CXADR RTN4 FNDC3B NASP
PITPNB DHX15 DEK SLC38A1 SRSF9 SUZ12 KCNK1 PPP2CA TUBB6 ITPRID2 VOPP1 XPO6 AHSA1 YWHAE EEF2 GAPDH CDC123 LPCAT1 AKR1C3 TRIM44 GNL3 HNRNPD CTBP2 DPM1 PPP1CC
PUF60 RFC4 SPTAN1 SRP19 NPTN BTBD3 GALNT2 VBP1 UBE2G1 UBB UBAP1 SLC43A3 SIK1 CCNB2 NUP107 PMP22 XPO1 ANP32B NUP155 STAU1 TARS1 CSE1L HNRNPDL ZWINT COPB1
SPDL1 FERMT2 PTGES3 UCK2 MLH1 LBR LITAF NEK7 MTREX BUB1B PSMD1 LIMCH1 AURKA ANP32A HSPD1 ACSL3 MAPRE1 KIF20A ACLY OSBPL9 SYNCRIP CAST NAE1 CCNH MYO10
HSPE1 AHNAK2 HNRNPA2B1 STIP1 RAB6C CREB3L2 BZW2 PPP2R2A DDIT4 PTMA VAPA MRPL22 ACTR3 TGFBI INPP5A DDX17 NBPF15
